LJP005 MCF10A 24H-TG-101348-3.33
Homo sapiens, Enrichr library LINCS L1000 Chem Pert

Set type: genes differentially expressed after treatment with a drug or compound
Resource: https://clue.io/

Up-regulated or higher (63):
ABCC4, ADD3, ADGRG2, AGR2, AKR1C1, AKR1C2, ALDH5A1, ASMTL, ASNS, ASS1, ATF4, ATP2B1, BCAS3, BNIP3L, C14orf132, CCNG2, CEMIP2, COL21A1, CST1, CYFIP2, CYP4B1, DPYSL2, E2F2, EGR1, EGR3,
FGF9, GDF15, GLRX, GOLGA8A, GSTZ1, LDOC1, LXN, MAP1B, MTSS1, NEBL, NR4A1, NR4A2, PAN2, PCK2, PHGDH, PIP5K1B, PPP3CA, PRAF2, PRDX2, PROM1, PRUNE2, PSAT1, QPCT, RPL31, S100A4,
SELENBP1, SERPINI1, SH3YL1, SPINT2, STAT1, STXBP1, SULT1C2, TAX1BP1, TCIM, TGFBR3, TRIM8, TSC22D3, WDR45

Down-regulated or lower (61):
- ADRB2 (adrenoceptor beta 2)
- AKAP7 (A-kinase anchoring protein 7)
- ANXA2 (annexin A2)
- ARHGDIB (Rho GDP dissociation inhibitor beta)
- AURKA (aurora kinase A)
- BAG3 (BAG cochaperone 3)
- BIRC5 (baculoviral IAP repeat containing 5)
- CALM3 (calmodulin 3)
- CAV1 (caveolin 1)
- CAV2 (caveolin 2)
- CCNA2 (cyclin A2)
- CDCA3 (cell division cycle associated 3)
- CEP55 (centrosomal protein 55)
- CLEC2B (C-type lectin domain family 2 member B)
- CXCL8 (C-X-C motif chemokine ligand 8)
- DBF4 (DBF4-CDC7 kinase regulatory subunit)
- ENG (endoglin)
- F3 (coagulation factor III, tissue factor)
- FBN2 (fibrillin 2)
- GINS2 (GINS complex subunit 2)
- GLUL (glutamate-ammonia ligase)
- HCAR3 (hydroxycarboxylic acid receptor 3)
- HMGB2 (high mobility group box 2)
- HSPB1 (heat shock protein family B (small) member 1)
- IL1RN (interleukin 1 receptor antagonist)
- KIF14 (kinesin family member 14)
- KIF20A (kinesin family member 20A)
- KLK11 (kallikrein related peptidase 11)
- KRT4 (keratin 4)
- LMNB1 (lamin B1)
- LMNB2 (lamin B2)
- LPL (lipoprotein lipase)
- MAD2L1 (mitotic arrest deficient 2 like 1)
- MALL (mal, T cell differentiation protein like)
- MARCKS (myristoylated alanine rich protein kinase C substrate)
- MCM5 (minichromosome maintenance complex component 5)
- MEIS2 (Meis homeobox 2)
- MYBL2 (MYB proto-oncogene like 2)
- NEK2 (NIMA related kinase 2)
- OLFM4 (olfactomedin 4)
- PLAC8 (placenta associated 8)
- PLK1 (polo like kinase 1)
- POLE2 (DNA polymerase epsilon 2, accessory subunit)
- RAC2 (Rac family small GTPase 2)
- RBPMS (RNA binding protein, mRNA processing factor)
- RUBCNL (rubicon like autophagy enhancer)
- S100A7 (S100 calcium binding protein A7)
- S100A8 (S100 calcium binding protein A8)
- S100A9 (S100 calcium binding protein A9)
- SATB1 (SATB homeobox 1)
- SERPINB2 (serpin family B member 2)
- SHCBP1 (SHC binding and spindle associated 1)
- SLC5A6 (solute carrier family 5 member 6)
- SPARCL1 (SPARC like 1)
- SPP1 (secreted phosphoprotein 1)
- SUV39H1 (SUV39H1 histone lysine methyltransferase)
- TAGLN2 (transgelin 2)
- TARP (TCR gamma alternate reading frame protein)
- TRIP6 (thyroid hormone receptor interactor 6)
- TSPAN4 (tetraspanin 4)
- UBE2C (ubiquitin conjugating enzyme E2 C)
